# indoprofen-3007

Organism: Homo sapiens
Source: Harmonizome dataset CMAP Signatures of Differentially Expressed Genes for Small Molecules
Set type: small molecule perturbation
Association: gene-small molecule associations by differential expression of gene following small molecule perturbation
Measurement: gene expression by microarray

Increased expression (99):
MCAM UCP1 DCN AGFG2 CD68 HPGD DNMBP DRD2 H3C3 B3GALT4 NHLH2 TSC22D4 DOK3 CA5B DGKE ANGPTL2 TAPT1 MMP16 PLXDC1 GRIN1 A4GALT HIF3A EGOT EHMT1 TMEM51
FLJ11292 PRKD1 LRP1 KCNJ13 IGLV3-19 ORAI2 SOCS2 ZFTRAF1 VCX2 INCENP ARAP1 LIMD2 LOC1720 TUBB7P KDSR SSH3 RUFY3 RRN3P1 ATXN2L PTGIS IFNW1 GLS SLC4A8 H2BC4 RRP8
GALC AIPL1 PTCRA GAST GLG1 PICK1 SMARCD3 MLXIP PAIP2B MRPS12 CACNB1 PYGB TBC1D22B SLC6A20 RASAL2 L3MBTL1 ST8SIA4 LAMA4 COX6A2 WDR59 TUBA4B FLRT2 PCSK5 TAP2 MFAP3L
SSBP2 MS4A1 SCG3 LLGL1 APOE KIR2DS1 VSNL1 SFTPA2 KLF5 HCG4 OGFR RNF39 FKBP9 TYMP GH1 PCDHGA8 TAAR5 NFE2L3 ZNF500 BTD SCIN GVINP1 SLC12A8 ACVR1B

Decreased expression (97):
- ADGB (androglobin)
- AGPAT4 (1-acylglycerol-3-phosphate O-acyltransferase 4)
- ALDOAP2 (ALDOA pseudogene 2)
- APBB1IP (amyloid beta precursor protein binding family B member 1 interacting protein)
- ASPSCR1 (ASPSCR1 tether for SLC2A4, UBX domain containing)
- BCAR3 (BCAR3 adaptor protein, NSP family member)
- BHMT2 (betaine--homocysteine S-methyltransferase 2)
- BTF3P11 (basic transcription factor 3 pseudogene 11)
- BTF3P12 (basic transcription factor 3 pseudogene 12)
- C3orf18 (chromosome 3 open reading frame 18)
- C5AR1 (complement C5a receptor 1)
- C8A (complement C8 alpha chain)
- CELP (carboxyl ester lipase pseudogene)
- CHRNA10 (cholinergic receptor nicotinic alpha 10 subunit)
- CHST4 (carbohydrate sulfotransferase 4)
- CORT (cortistatin)
- CROT (carnitine O-octanoyltransferase)
- CTSV (cathepsin V)
- CYP17A1 (cytochrome P450 family 17 subfamily A member 1)
- CYP2U1 (cytochrome P450 family 2 subfamily U member 1)
- DDN (dendrin)
- DOLK (dolichol kinase)
- EEF1AKMT3 (EEF1A lysine methyltransferase 3)
- ENTPD5 (ectonucleoside triphosphate diphosphohydrolase 5)
- FAM106A (family with sequence similarity 106 member A)
- FBRS (fibrosin)
- FKBPL (FKBP prolyl isomerase like)
- FLRT1 (fibronectin leucine rich transmembrane protein 1)
- GABRA2 (gamma-aminobutyric acid type A receptor subunit alpha2)
- GABRR2 (gamma-aminobutyric acid type A receptor subunit rho2)
- GTF2A1 (general transcription factor IIA subunit 1)
- H2AC13 (H2A clustered histone 13)
- H3C8 (H3 clustered histone 8)
- HNRNPA3P1 (heterogeneous nuclear ribonucleoprotein A3 pseudogene 1)
- HOXA2 (homeobox A2)
- HSPB6 (heat shock protein family B (small) member 6)
- IFNA14 (interferon alpha 14)
- IFT140 (intraflagellar transport 140)
- IL11RA (interleukin 11 receptor subunit alpha)
- IL2 (interleukin 2)
- IPO4 (importin 4)
- KANSL1L (KAT8 regulatory NSL complex subunit 1 like)
- KDM8 (lysine demethylase 8 (putative))
- KLHDC4 (kelch domain containing 4)
- KRT12 (keratin 12)
- LTBP2 (latent transforming growth factor beta binding protein 2)
- LY6D (lymphocyte antigen 6 family member D)
- LZTR1 (leucine zipper like post translational regulator 1)
- MAP6D1 (MAP6 domain containing 1)
- MCOLN1 (mucolipin TRP cation channel 1)
- MRGBP (MRG domain binding protein)
- MRPS18C (mitochondrial ribosomal protein S18C)
- NFKBIB (NFKB inhibitor beta)
- NMUR1 (neuromedin U receptor 1)
- NOL12 (nucleolar protein 12)
- ODF2 (outer dense fiber of sperm tails 2)
- OLR1 (oxidized low density lipoprotein receptor 1)
- OSBP2 (oxysterol binding protein 2)
- PLAT (plasminogen activator, tissue type)
- PLS1 (plastin 1)
- PRSS53 (serine protease 53)
- RAB3A (RAB3A, member RAS oncogene family)
- RBFOX1 (RNA binding fox-1 homolog 1)
- RCAN3 (regulator of calcineurin 3)
- RELB (RELB proto-oncogene, NF-kB subunit)
- RHOBTB2 (Rho related BTB domain containing 2)
- SCRT1 (scratch family transcriptional repressor 1)
- SCUBE3 (signal peptide, CUB domain and EGF like domain containing 3)
- SERPINI2 (serpin family I member 2)
- SFRP5 (secreted frizzled related protein 5)
- SIGLEC15 (sialic acid binding Ig like lectin 15)
- SIT1 (signaling threshold regulating transmembrane adaptor 1)
- SKA1 (spindle and kinetochore associated complex subunit 1)
- SLC9A1 (solute carrier family 9 member A1)
- SRD5A2 (steroid 5 alpha-reductase 2)
- STAG3L4 (STAG3 cohesin complex component like 4 (pseudogene))
- STBD1 (starch binding domain 1)
- STEAP1 (STEAP family member 1)
- TAGLN (transgelin)
- TCHH (trichohyalin)
- TFDP3 (transcription factor Dp family member 3)
- TINF2 (TERF1 interacting nuclear factor 2)
- TMC5 (transmembrane channel like 5)
- TMEM140 (transmembrane protein 140)
- TRPV6 (transient receptor potential cation channel subfamily V member 6)
- UPK3A (uroplakin 3A)
- VEGFC (vascular endothelial growth factor C)
- YPEL1 (yippee like 1)
- ZDHHC14 (zDHHC palmitoyltransferase 14)
- ZNF222 (zinc finger protein 222)
- ZNF286A (zinc finger protein 286A)
- ZNF385D (zinc finger protein 385D)
- ZNF415 (zinc finger protein 415)
- ZNF671 (zinc finger protein 671)
- ZNF816 (zinc finger protein 816)
- ZNF862 (zinc finger protein 862)
- ZSCAN16 (zinc finger and SCAN domain containing 16)
